Organism: Homo sapiens
Source: Enrichr library RNAseq Automatic GEO Signatures Human
Set type: genes differentially expressed between conditions of a GEO RNA-seq study

Up-regulated or higher (250):
CEP290, RP11-415I12.2, TCEA3, NUP62CL, RRP7A, CARHSP1, LLGL2, ESRRB, TPD52L1, HAND1, SHD, NAA15, GLCE, ZNF22, RPL36A-HNRNPH2, RP11-562I5.1, ADGRG2, WASH5P, FSIP2, EEF1GP1, DLEU7, RIF1, ADAMTS19, MAPDA, KRT19,
RP11-124L9.2, ALDOC, SOX17, NHSL1, CRYBG3, RNPC3, LRBA, GSTM1, HMGA2, GAPDH, SLC9A3, FO538757.1, BAZ2B, PLEKHH1, SLF1, MTFP1, MEX3A, IPO8, SCD, PACSIN3, PGAM4, PDK1, PRIMPOL, RP11-22B23.1, SOX7,
LARP7, TARBP1, TNFRSF19, RNF181, TM4SF18, ZNF292, FIGN, ALOX15B, TRDMT1, RNLS, CDCA7L, RP11-551L14.8, SELE, ENO1, RP11-619A10.1, DDX11L2, IKBKGP1, TSR1, HEY2, BRWD1, ZNF789, CIMAP3, MARCHF11, DNAJC5G, NPIPB4,
RP11-475C16.1, CKM, TLN2, IMPA2, KLHL23, HNRNPH1, SLC30A3, DMKN, KNG1, PGK1, BKGD, G2E3, GNGT1, RAD54L, HMGB2, GJA4, AGPAT5, SNX13, AC096949.1, ENTREP1, POU6F2, ANKRD26, COQ3, ZNF84, RP11-346J10.2,
AC125232.1, ADAM11, SACK1B, DDX11L10, SYNE2, SNHG32, AMT, KCTD12, CD300E, SLC1A3, MACIR, DEMA1, AQP6, PHKA2, RAB20, ARHGAP29, ATP23, TMTC2, HSDL2, TMEM67, MYCN, ZNF283, TXNRD2, LYSMD4, PPP1R3E,
ACP6, PKN3, CAMK2A, MARVELD3, RPL21P119, CRLF3, RP11-1415C14.4, ESR2, CPSF6, DZIP3, ADAMTS7P3, ELMOD2, MSH2, ESCO1, DDX46, PPP1R3B, SYCP2L, ARMCX1, PCCA, ABCE1, KIF20B, CPNE1, UCHL5, ARID3B, BAIAP2L1,
PAICS, RPL7P61, TPI1, HILPDA, BCL6B, ARLN, PI4KAP2, HDHD5, CENPQ, FAM162A, RALYL, SMC3, TMEM144, HLTF, FBXL22, PYGM, GUSBP9, CRB2, KIAA1143, RPL31P52, LHX8, PCDHAC2, TPSG1, MLLT3, STAMBPL1,
SMG1P3, DEK, ERBB4, WASH7P, RP3-401D24.1, ZNF883, RP11-98J23.2, LDHA, CAPN12, SOST, ADAMTS1, APLNR, KCNV1, CEP128, ZC3HAV1L, PKN2, KCNQ5, ZNF91, ATAD2, FCN3, KAT2A, ZNF160, PAIP2B, SMC4, CNKSR2,
AC093838.4, ZNF215, LRRC14B, FAM241A, TRAF1, AGL, PROB1, AC026348.1, ACACB, PDE7A, THEM4, TBX20, TET1, GAPDHP74, NEK9, MNMIP1, RP11-340E6.1, PLEKHG4B, CH507-9B2.5, MYL3, DEFB109A, PGCKA1, WDR36, H1-0, TADA2A,
HNRNPA1P16, BARD1, NSUN7, DBF4, CH507-9B2.3, CPT1B, EFNB3, CDRT4, PNN, CEP85, CALML3, PI4KAP1, CTD-2369P2.12, TSPEAR, WFDC11, ZSCAN30, TRPM7, RP11-885L14.1, FAHD2B, ADAMTS7P1, CLEC1B, LAS1L, PRORSD1P, PDGFD, KNTC1

Down-regulated or lower (250):
ACTB, ACTN1, ACVR1, AGPAT3, AKAP12, AMPH, ANO4, APBA1, ARHGEF40, ARL4C, ATG4A, BEGAIN, BGN, BHMT, BMS1P10, BMS1P13, BOC, BST2, C3orf70, CABCOCO1, CABLES1, CADM2, CALHM5, CAP1, CCN3,
CDC42EP1, CDC42EP5, CDH20, CDH23, CH507-152C13.3, CHD5, CHODL, CHRDL1, CHST2, CLIP2, CLIP3, CNR1, CNRIP1, CNTN4, COL11A1, COL4A5, COL4A6, COL6A2, COL8A1, COTL1, CPNE5, CRIM1, CRYAA, CRYBA1, CRYBA2,
CRYBA4, CRYBB1, CRYBB2, CRYBB3, CRYGC, CRYGS, CTSD, CYP1B1, CYP21A2, CYP24A1, DAB2, DCLK1, DGKB, DHRS9, DIRAS1, DNER, DOCK10, DUSP15, DUXAP9, EBF1, EBF2, ECM1, EDA, EDN3, EPHA5,
EPS8, EXT1, FAM131B, FAM171B, FAT3, FBLL1, FBXL16, FIBCD1, FLT1, FMN2, FNDC1, FNDC5, FOXD1, FOXD4L1, FOXF2, FST, GABRA3, GALNT18, GBX2, GDF10, GLIS3, GNAO1, GRAMD1B, GRIA4, GRIK2,
GRIK5, HAS1, HEYL, HLA-A, HLA-C, HOXA1, HOXA2, HOXA3, HRK, HTR7, ID4, IL33, INSYN2B, IRAG1, ITGA1, ITGA2, ITGA4, JAG1, JCAD, KCNC3, KCNE1, KCNE5, KCNQ2, KIAA1755, KIF26A,
KIF5A, LAMP5, LIM2, LINGO2, LPL, LRP12, LRRC17, MAMLD1, MAP3K12, MARCHF4, MFAP3L, MFSD6, MMP16, MN1, MROH2B, MSC, MXRA5, MYLK, MYOM2, NACAD, NALF2, NEFM, NFASC, NGFR, NHS,
NIBAN1, NLRC5, NLRP1, NOVA2, NPHS1, NPTX2, NR0B1, NRCAM, NRK, NRTN, NRXN3, NTN1, NTNG1, NTNG2, NTRK1, OLFM2, OLFML2B, OPCML, OSBPL1A, PAX6, PCDH19, PCDHA6, PDE11A, PDGFRL, PIANP,
PKIG, PLGLB2, PLK2, PLPP4, PLXDC1, PMEPA1, PNPLA6, PRAG1, PRKG1, PRRX2, PRUNE2, PSORS1C1, RAB33A, RAI2, RASGRF1, RBP3, RFTN1, RGS2, RNF182, RP1-39G22.4, RUNX1, S1PR3, SAMD14, SCRG1, SFRP1,
SFRP2, SGCD, SHC3, SIX2, SIX3, SKAP2, SLC16A2, SLC22A23, SLC24A3, SLFN5, SMCO3, SPARCL1, SPOCK3, SPRED3, ST6GAL2, ST6GALNAC5, STK32B, STMN2, STMN3, SULF1, SYNPO, SYNPO2, SYT11, TAGLN3, TAP1,
TDRD7, TGFB2, THBS2, TINAGL1, TLN1, TMBIM1, TMEFF2, TMEM119, TMEM130, TMEM26, TMEM268, TNFRSF1A, TNMD, TRIL, TRIM62, TRPC4, TRPM3, TWIST2, VIT, XYLT1, ZFPM1, ZNF469, ZNF503, ZNF536, ZNF703

Gene set: Pathological Myotonic Dystrophy Subtypes GSE125638 1
Study: GSE125638
